# CPC006 SKM1 6H-mk-0591-80.0

Organism: Homo sapiens
Source: Enrichr library LINCS L1000 Chem Pert
Set type: genes differentially expressed after treatment with a drug or compound
Resource: https://clue.io/

Up-regulated or higher (107):
ANO3, CCT2, CALCRL, CEP76, EI24, HUNK, ISYNA1, MARS1, UBQLN2, PLA2G2E, ALOX5AP, PPFIBP1, ATP2B1, HMOX1, PPP6R1, CCL25, TJAP1, EAPP, IL22RA1, JUN, ODAD2, CIZ1, DNAJC6, KNG1, COIL,
CLTA, CALU, CYP2W1, DRD2, ATP6V0E1, ZNF83, ASRGL1, CRBN, PLCE1, SMYD3, PTPRJ, AMDHD2, HUS1, DSG2, CACNG5, MAPK1IP1L, PTK2B, ANXA2P1, ADH5, GREM2, SNCA, BTBD2, ERLIN1, FBXO9, EXOSC4,
IFRD1, KNL1, CHRDL1, PAX4, SPICE1, INF2, CBLL1, PTGDR, AASS, H2BC4, MPZL1, IPPK, DLEC1, BAG4, CYP2E1, BTF3P11, EOLA1, MVB12B, CCND2, IL17RC, NAXD, AICDA, CBFA2T2, CCKBR, CDC14A,
EPHX2, SFRP1, DYNC2LI1, CDHR1, VAPB, DNMT1, ABCD3, HBB, TNK2, HOMER2, LSM14A, CPD, C2CD5, PDE4DIP, ARHGDIA, MPP3, KLHL27, ANXA2P2, HAX1, CACYBP, CAP1, SIGLEC8, APRT, CRISP1, BATF,
BRCA2, MAIP1, TAF1A, TRIM13, NOX4, CD40, ZNF821

Down-regulated or lower (71):
AAK1, AFF1, AKR1B1, APOA1, ASMT, ATP6V0C, ATXN3L, ATXN7L1, BCL6, BCLAF1, C11orf71, C6orf62, CAPRIN2, CCND3, CDC42, CDC42BPA, CEP135, CMPK1, COG7, COL8A1, CPNE3, CPOX, CTNNA1, CTNND1, DDX10,
DHRS2, DNAJC4, DNTTIP2, DOC2B, DPYD, DVL3, EED, EIF4A1, EXTL3, EYA2, GART, GATA3, GNAS, GPAA1, HAND2, HHEX, HSPA1A, HTR3A, KCNJ12, KCNS3, LHCGR, PEX11A, PFKL, PGRMC1, PIK3C3,
PKIG, PLAAT1, PRCP, PRR16, PSMC6, PSMG1, PYGL, RAB11FIP2, SEC61A2, SERPINA6, SESN1, SMNDC1, SNTB2, STX1A, TRMT5, ZNF451, ZSCAN18, ZSCAN2, ZSCAN5A, ZWILCH, ZXDC
